# Cell-essential genes in KON

Organism: Homo sapiens
Source: BioGRID ORCS
Library: Human CRISPR Library v.1.1 (CRISPRn, knockout, Cas9)
Format: Pool, negative selection
Genes scored: 17995
Analysis: BAGEL
Hit criterion: Score.1 (Bayes Factor) > 0.0
Study: Behan FM (2019), PMID 30971826

Genes with a Scaled Bayesian Factor (BF) greater than 0 were identified as fitness genes (hits) for this cell line in this CRISPR screen. The modified BAGEL analysis computed gene-level BFs by the sgRNAs by averaging them instead of summing them. A 5% FDR threshold was used.

Hits (1761):
PRAMEF6, RBMXL1, RPL26, H3C13, CIAO3, MED14, RPS14, MZT1, RBX1, SSU72, RRM1, CTDP1, SOD1, MED31, BET1, RPL27A, POLR2E, ARMC7, SEC13, RCC1, MAK16, DHX9, PPAN, TUT1, CYCS,
PSMG4, SRBD1, RPL32, AMY1B, ORC4, RPL13A, RBM17, UTP6, PSMA1, NAPA, NVL, SNW1, NSA2, NPIPA5, SNU13, NEDD8, NCBP2, MAD2L1, LSM7, LSM3, LSM2, LRR1, KAT8, IARS1, HSPE1,
HSPD1, HSPA9, HMGCS1, H2BC15, H2BC7, H2BC3, HEATR1, GTPBP4, GSPT1, GPN2, RACK1, GMPPB, GGPS1, FAU, FARSB, FAM86B1, ERH, ERCC3, EIF5A, EIF4A3, EIF3I, EIF3F, EIF3B, EIF1AX, EFTUD2,
ECD, DYNLRB1, DYNC1I2, DTYMK, DTL, DHFR, DHDDS, DBR1, DAD1, COPB2, CHMP2A, CENPM, CDK1, CDC27, CCT6A, CCT3, YJU2, BIRC5, BCL2L2-PABPN1, BCAS2, AURKB, ATP6V1F, ATP6V1C1, ATP6V1B2, ATP6V1A,
ATP6V0D1, ATP6V0C, ATP2A2, ARL2, ARIH1, ANAPC1, ALG1L1P, ACTR10, ABCE1, YRDC, YARS1, XRCC6, XAB2, WDR75, WDR43, WDR33, VPS28, VPS25, VCP, USP17L5, UBL5, UBE2M, UBE2I, POLR1F, TTC27,
TRMT112, TRAPPC3, TOP3A, TOP2A, THOC2, TBC1D3F, TARDBP, STXBP3, SRSF1, SRP54, SNRPG, SNRPF, SNRPD3, SNRPD1, SNRPA1, SF3B5, SF3B6, RTF2, RSL24D1, RPS8, RPS7, RPS4X, RPS29, RPS28, RPS23,
RPS19, RPS18, RPS15A, RPS15, RPS11, RPL8, RPL6, RPL5, RPL38, RPL37A, RPL36A, RPL34, RPL31, RPL30, RPL3, RPL23, RPL18A, RPL17, RPL15, RPL13, RPL12, RPL11, RPL10A, RPA3, RHEB,
RGPD6, RBMX, RBM14, RBBP4, RAN, RAD51, PUF60, PSMB3, PSMA6, PSMA3, PSMA2, PRPF38A, PRPF31, PRPF19, PPWD1, PPIL2, PPIA, POTEM, POP1, POLR3B, POLR3A, POLR2K, POLR2G, POLR2F, POLR2D,
POLR2C, POLR2B, POLR2A, POLD1, PLK1, PHB2, PHB1, PFDN6, STN1, NUTF2, NSF, INTS11, RPS12, RRN3, PCNA, ACTL6A, LONP1, CNOT3, SMU1, SARS1, RFC5, NAA38, TUBG1, SF1, TONSL,
GMPS, SMC1A, ISCU, MCM3AP, SRP19, SF3B3, U2AF1, RUVBL2, PLK4, GUK1, UBA52, CENPK, RPF2, RPL19, RFC2, RPP38, SLC25A3, SUPT6H, CPSF3, CDC37, GINS2, EIF3A, H2AC14, ANKLE2, MED4,
KIF11, METTL16, KIF23, NUBP1, GPN1, SPC25, TINF2, TICRR, MAD2L2, CCT8, UBTF, RANGAP1, EIF4E, CSE1L, ALG2, NARS1, UPF2, MDN1, DDB1, PRPF8, NOP58, MARS1, RPS21, CDC7, SAMM50,
SART3, CKAP5, RPAP1, NAA50, BUB3, PSMC3, TPR, PAK1IP1, PDCD11, SEC61G, GTF2E2, EIF2B5, BANF1, RCL1, PRELID3B, LTO1, CENPA, SEH1L, PSMD11, MAT2A, AATF, GTF2A2, PSMA7, TRNT1, EIF2S3,
NDOR1, NPM1, SS18L2, INTS9, WDHD1, COPZ1, UTP20, NUF2, RPS16, VMA22, MCM2, CCNK, FCF1, ILF3, RPL36, DIMT1, RPL7, AP2M1, SNRPE, DCTN6, RPP21, RPS13, ALG1, PNO1, RPL21,
RPL7A, RPL23A, ADSL, EEF1A1, SAP30BP, CFAP298, SACM1L, EFL1, CHAF1B, ORC6, DDX47, PPP1R12A, MYC, ESPL1, IPO11, PRMT1, CPSF2, RRS1, GTF2E1, CINP, YBX1, WDR18, PFDN1, MED18, POLR2H,
PSMB4, KIN, URB1, UFD1, TOMM22, H3C14, SNAP23, SNRNP25, CRNKL1, RRP1, SLU7, KIF18A, RPL24, RIOK1, PSMA5, WDR12, TUBGCP4, NIFK, LUC7L3, SBDS, VARS1, SNUPN, DDOST, RPA1, MED20,
CDK9, TBCB, MED6, ACTR2, PAFAH1B1, MED11, SRSF2, ATP6V1E1, NAT10, IMP4, GEMIN5, SMC5, STX4, PKMYT1, GTF2B, EIF1AD, DDX56, UXT, SNRPD2, PSMC6, COPS5, ZCCHC9, TSLIG1, MRPL34, TXNL4B,
CAD, SPCS3, XPO5, RPP14, IGBP1, DKC1, RPP30, ILF2, VMA21, SPC24, BUD23, PGGT1B, U2AF2, RPS3, NCBP1, SUPT16H, CEBPZ, SLC35B1, GINS4, ZPR1, PGD, HJURP, ANAPC10, NEDD1, POLR3F,
EEF2, ASCC3, WEE1, RSL1D1, GEMIN6, COPB1, GNL3, DDX49, BRF2, SF3A3, RAD51C, ISY1-RAB43, HNRNPK, POLR2M, MCM5, TERF1, AP2S1, ACTB, LSM4, EXOSC9, TCP1, NIP7, EPRS1, TRMT5, NOMO1,
POLR1B, ALG11, NOP16, UTP18, HDAC3, CTCF, MFAP1, DHX37, PMPCB, H2BC9, CIAO1, NOP56, COPS2, SRSF3, EIF2B2, RPS20, DNM2, TIMM9, EIF6, CLP1, RPLP1, PWP2, SRSF7, DDX20, USP39,
UTP23, ELL, NAA15, SF3B4, SEC61A1, LSM5, RRP7A, KPNB1, PCID2, EIF3D, CDC16, TSR2, MCM6, NOM1, ATR, MTREX, DAP3, PSMA4, TRAPPC8, DMAP1, POMP, TSR1, PRMT5, SYMPK, UTP15,
CCNA2, SUPT5H, SMC6, CCNH, AIFM1, ITPK1, THOC1, NDUFA5, HAUS1, PPA1, CSNK1A1, DARS1, EXOSC2, CHEK1, GNB1L, PCBP2, CIAO2B, PYROXD1, RFK, SNRNP27, RIOK2, TARS1, GINS1, G6PD, PTPN11,
RPS5, DDX21, RPL10, CWC22, NHP2, CHCHD4, PMF1, PRPF40A, PSMB2, RAE1, EIF2B3, NRDE2, ATP5F1A, UBA1, XRCC5, SGO1, DNAAF10, KRR1, GTF3C5, DDX54, ELOB, ALDOA, AFG3L2, TIMM10, TNPO3,
TELO2, NUS1, PABPN1, GTF2H2, RRP9, KARS1, COPA, CDC23, MPI, ENY2, PES1, SCD, SLC4A7, RPS24, SDHC, TTC1, TEN1, USP5, NUP85, PRPF38B, CDC5L, KANSL3, DDX59, SNF8, SAE1,
NSL1, GARS1, ITPA, EIF3G, RAMAC, NUDT21, AQR, MED30, FNTB, RPS10, FBXO5, USP37, SNRPB, POLA2, EMC7, MRPL45, HNRNPL, NUP43, TUBA1B, KCMF1, LYRM4, CTC1, COPS8, SDE2, GEMIN4,
DDX39B, DDX18, GRB2, CMPK1, AK6, SNRPB2, PSMB1, SRP68, LTV1, EIF2B4, SNRNP200, SMC4, PRPF4, BYSL, ANAPC5, NKAP, U2SURP, CDC45, ATXN10, PKN2, SNAPC1, ACIN1, ISCA1, CUL3, PREB,
NOP14, NOL9, DUT, EIF3J, TRIAP1, PPIL4, AAMP, ATP6V1H, DHPS, ABT1, NOL6, ELAC2, UTP4, PAM16, WDR7, AARS1, ZRSR2, PMPCA, SRP9, MTOR, PHAX, PMF1-BGLAP, GTF3C2, CDC73, WDR3,
PFDN5, BUB1, MED22, PCBP1, EIF1, PRELID1, MEPCE, MOB4, MASTL, RMP64, PFDN2, TP53RK, LDHA, DDX5, PGM3, CDK7, FDPS, CENPN, CENPW, RPA2, LCE2A, POLR1H, SDAD1, THOC3, PGK1,
ADAR, SMC3, SOD2, CENPI, CHMP3, UBE2L3, PSMD12, RFC4, PSMD3, GGTLC2, MRPS21, LAS1L, VBP1, RAD21, NOL10, ALYREF, RPL27, LARS1, RFC3, SNRNP70, CLNS1A, SNRNP35, RNF113A, EIF3CL, RPE,
GTF3C1, CENPE, HAUS3, RNF20, CIAPIN1, ZNF511, RPL14, PSMG3, RPAP3, CPSF6, COPE, SCFD1, NRF1, TUBGCP2, PDSS1, SEM1, RPL22, DPAGT1, POLR2L, RBBP6, DDX52, ZNF574, EXOSC3, PELO, SPDL1,
ETF1, ATP5F1D, TIMELESS, RARS1, ORC3, AFG2B, INTS3, WDR70, AMD1, SHQ1, HCFC1, BCLAF1, RBM25, RPS27A, TFRC, UBA3, RAD1, POLR3K, RNGTT, ABCB7, AFG2A, ATP5MG, OPA1, ZBTB35, MCM4,
PSMB5, RPLP0, FDX2, RPSA, HAUS7, NSMCE2, NAPG, RHOQ, MED28, URB2, NCAPG, CDC123, WDR82, HNRNPM, POLA1, SLC9B1, TOP1, MRPS12, POLR2I, TXNL4A, SF3A1, RUVBL1, RNMT, PPP1CB, IMP3,
EIF2S1, DDX10, SPOUT1, ATP1A1, NPAT, UROD, TOMM40, SF3B1, PRC1, VMP1, PSMG2, TBCD, GEMIN8, CRCP, HNRNPH1, NDC1, TRAPPC2, PDPK1, RABGGTA, POLE, URI1, BUD31, MED29, CCT2, OGT,
POLD2, RPL18, NUBP2, CHMP5, PSMD14, WARS1, RRP15, RABGGTB, CTPS1, RPL35, NELFCD, FARSA, TUBGCP3, TTK, FNTA, EXOSC7, EEF1B2, NOP10, NGDN, RPS9, DNAJC9, POM121C, SF3A2, GEMIN2, BTAF1,
ZNG1A, CCT7, COX17, NDUFB3, EIF4A1, DNAJA3, NUDC, PRPF18, PPIAL4G, KRT81, SENP6, SNAPC3, GTF2H2C, NMT1, PSMB7, MAGOH, ELOC, TSG101, TIMM13, SRSF6, AIRIM, ATP6V1G1, AHCTF1, INTS4, INTS2,
ELP3, UXS1, UBAP1, TIMM29, ARCN1, GMNN, TUBB, CLTC, ACTR6, DHX36, RINT1, H3-4, NUP50, UMPS, LAMTOR3, RPS2, EIF3C, ACTG1, TUBGCP6, RBBP5, MAX, XRCC3, POLR1C, BCCIP, TNPO1,
HMGCR, NDUFA1, OIP5, SSRP1, MRPS33, RPL4, ATP6AP1, H3C15, POP4, VPS37A, ECT2, SMARCB1, ATRIP, PCYT1A, MED27, NUP205, PSMC1, FIP1L1, SMC2, INO80, BRF1, SMG5, RACGAP1, SDHD, RPAP2,
NUP160, TXN, SMARCE1, SETD1A, GTF2H1, CHAF1A, PSMD2, GFER, HAUS4, MFN2, BRD7, HSP90AB1, HYPK, ANAPC4, DCTN3, ERCC2, SIN3A, HTATSF1, STAMBP, 729574, EIF5, NDUFA13, CCAR1, RPL28, COX7C,
METAP1, CENPC, ZNHIT2, HUWE1, SEC63, POLE2, USPL1, PNPT1, TRAPPC5, NPLOC4, KRTAP5-6, MTBP, PWP1, LAMTOR2, EXOSC6, POP7, RRM2, WDR1, CARS1, KRTAP4-11, POLR3C, NAE1, PINX1, POLD3, ANAPC2,
ATP6V1D, EIF3E, ISG20L2, SRCAP, UTP25, H2BC4, KANSL2, H2AC6, HINFP, MIX23, POP5, SNAPC2, ALG5, PPP2R1A, CHERP, ENO1, CPSF1, GPKOW, EWSR1, MED17, PPP4C, LCE1A, DHX8, GPS1, GRPEL1,
ATP5PO, ARHGAP11A, CHMP6, HSCB, BRIX1, PSMG1, UBA2, XRN2, TCOF1, EXOSC4, POT1, DNAJC8, NAA20, SF3B2, BMS1, ZWINT, PDCD7, COX5A, FBXW11, TTI2, SNAPC4, MSTO1, LETM1, GOLGA6A, SAP18,
DNMT1, HAUS6, SMG6, SRSF11, PSMC2, CCT5, TANGO6, MRPS14, YJU2B, PRR13, ELP4, MRPS10, LIAS, TPI1, SDHB, RTCB, CEP192, LARP7, GEMIN7, EIF5B, HAUS8, QRSL1, GLMN, COX4I1, ATP6AP2,
YAE1, DDX27, ATP5F1C, PFAS, WDR36, UBB, ALG10B, RPL7L1, NUP133, INTS10, LSM6, NDUFS5, MARS2, RRAGA, POLR1E, ICE2, POLR3E, ESF1, NUCLEOLIN, CDC20, BUD13, GABPA, NOC2L, PDRG1, PPA2,
DDX3X, DPH3, MRPL39, BRD4, MTHFD1, RAD17, PRPF6, EEF1G, MRPL58, MCM3, H2AC15, SYF2, TUFM, ZNF285, TAF7, ISY1, DEXI, PRPF3, LGALS9C, TUBA1C, CAND1, GNL3L, DYNC1H1, DHX15, NUP155,
HAUS2, HGS, PPP1R11, GRWD1, MED21, EXOC1, ZNF705D, NDUFS1, XRCC2, DNM1L, FKBP1A, RMP24, ZNF431, IPPK, TIMM44, NDUFB9, PGAM4, RNASEK, LSG1, RPLP2, VIRMA, RPL37, TPRKB, RBBP8, DBF4,
GTF3C3, RBM18, TFB2M, RPS6, NDUFA6, LIN52, PRB1, H2AC16, PYURF, TMSB15A, TMA7, SARS2, TAF1A, QARS1, CCND1, NOP9, NSMCE1, RNF4, NAMPT, THOC5, RIC1, NDUFB7, MYBL2, DNAJC11, TIPIN,
MRPL49, VPS41, KRTAP5-7, UPF1, RFT1, CDT1, DLST, RPTOR, DDX41, RRAGC, RNF103-CHMP3, NAA25, DHFR2, DSCR4, DSN1, NOP53, FAM32A, WDR46, NOL8, PIK3C3, GLRX5, RPN2, STX18, TAF1B, FSAF1,
YPEL5, TBCA, MRPS28, GTF2F1, CRCT1, SRPRA, DDX24, CCDC12, PPP6R3, FAM25A, CDK11A, CCDC59, NDUFAF7, ZC3H8, NDUFA11, ELP2, ZBTB11, MED7, MCRS1, GINS3, BOP1, TBL1XR1, DSTN, TTI1, NDUFC1,
TIMMDC1, C12orf75, HNRNPF, NDUFB6, NELFB, MRPL55, SLC25A5, GPATCH1, UQCRC1, TEFM, MED26, PPP1R7, ZNF207, NAA10, BCS1L, STEEP1, RPS19BP1, MMS22L, DGCR8, NUP35, NASP, POLR1A, PELP1, DPY30, COXFA4,
ABCF1, WDR55, PIGY, ARID2, TMEM183A, WDR25, GBF1, UQCRFS1, RBM28, COX11, ZNHIT3, EXOSC5, RPF1, TFIP11, EIF3K, NMD3, YKT6, DCTN2, REV3L, NDC80, WAC, SUCLA2, OSGEP, GFPT1, TKT,
H2AZ1, CMC1, LCE1E, KCTD10, PNN, SNAPC5, PSMD1, RBM19, NDUFB4, AKIRIN2, COX6C, EXOSC8, HNRNPC, DHX35, TMA16, PLRG1, HCCS, ELP1, GTF3C4, ARFRP1, ALG13, RPL35A, NUP153, MTRF1L, BORA,
MBTPS1, ARPP19, ZCRB1, SKIC8, INTS8, UQCRC2, BNIP3, DOHH, POTEJ, DIS3, NSMCE4A, DR1, UBE2C, NXT1, ERVW-1, TMEM242, EIF2S2, COX6B1, RWDD4, C19orf53, ADSS2, COA5, MVK, GOSR2, SSB,
NDUFB8, UFC1, DDX11, METTL14, COQ4, SKA1, GNL2, MTPAP, MRPL18, ALG14, TARS2, GPN3, SLBP, TRAPPC1, SETD2, EIF3L, SMNDC1, CWF19L2, SSX4, MRPL9, ACTR8, KLF16, HARS1, TAF1C, NOB1,
MRPL22, COASY, MRE11, VPS16, ZNF407, ARHGAP21, MIS12, SHLD1, PISD, TRIM37, DNTTIP2, AKTIP, STT3A, SLIRP, ING3, RPN1, MRPS34, MED9, UBE2V1, SRRT, MRPL4, KRTAP5-8, NOL7, BCL2L1, CUL2,
ADAT3, CACTIN, ATP5ME, CHMP4B, VMA12, ATP6V0E1, CDC26, SNRNP40, RNPC3, HAUS5, CHMP7, NUMA1, BOLA3, HSPA8, CTR9, DNAJC17, EAPP, IARS2, DHX16, TFAM, DHX33, CNOT9, MRPS18A, MRPS25, LLPH,
MRPL28, KRTAP9-4, NIPBL, ZNF335, HUS1, IFNA21, LIN9, CEP85, KNL1, SPCS2, KRTAP21-1, UBR4, SRFBP1, CWC25, PLGLB2, CEP97, NOL12, USP10, CNOT1, SLC25A38, EBNA1BP2, TRRAP, CENPQ, GTF2F2, MRPS6,
ZNF143, IQCB1, MRPL41, SKA2, BAK1, SUGP1, CIRSR, GIGYF2, PKM, GTF2H3, MRPL38, SHLD2, NOPCHAP1, VPS35, TSEN54, CTU1, SCGB1C1, MIS18BP1, PSMD6, DICER1, MCM10, COX19, ICE1, ARID4B, LIMS3,
PSMD13, SPMIP10, MRPL10, ZNF91, POLR1D, SRRM1, MAP1LC3B, MTFMT, NDUFC2, FOXK1, PTPN23, UQCRB, UTP14A, CCNC, BACC1, MRPL37, CCT4, MRPL57, MYBBP1A, NUP93, PCF11, NSMCE3, TBCE, SFPQ, VCY,
ZNF492, PPP1R2, EIF4G1, GET3, PLA2G12A, PTP4A1, HMGA1, TRMT10C, ZBTB17, UQCRQ, NDUFAF6, BRI3, PIK3R4, MICB, DDX46, PDCL2, IFITM3, TRMT11, FPGS, RBMX2, CD3D, XRN1, PSMC4, CCNYL1, MRPL36,
CDC6, MRPS22, ZNG1C, LAGE3, COIL, PRIM1, UBE2D3, PTMS, RBM12B, KDM2A, PPAN-P2RY11, PAF1, TRPM7, ESS2, SRP14, SNRPC, TRAPPC11, ANKRD49, BUB1B, MTIF2, CNOT7, NDUFS7, TBL3, WDR5, TUBGCP5,
EXOC2, TFB1M, AASDHPPT, NFE2L2, ARF4, PITRM1, UAP1, SASS6, SLC39A7, VPS45, PPIL1, KYNU, PAXBP1, CDCA8, SMG1, DCTN5, FKBPL, NRBP1, MOCS3, ISCA2, GTF3A, CDC40, CSTF3, SFSWAP, MRPL17,
DCLRE1B, IGLON5, PRAC1, BRAT1, NDUFA3, DROSHA, IDI1, LCE2D, NUP88, ORC1, NDUFA9, CNEP1R1, LGSN, RBM8A, MPHOSPH10, ZBTB41, C1orf52, KRTAP4-2, RBSN, CLASRP, ACAP2, LAMTOR4, CDIPT, UTP11, APIP,
UGP2, PPP2R3C, MRPL50, ECSIT, RAB6A, SUMO1, XAGE3, RNPS1, EAF1, SYS1, MRPL11, RRP36, SKP1, DPCD, UBE2H, PPIE, IST1, VPS13D, RAD9A, ORC5, COX10, GCSH, RANBP2, GABPB1, HSD17B10,
RGS13, ALG6, FXN, KRTAP5-1, MRPL24, L3MBTL3, INCENP, GFM1, ADAM10, DEFB115, MRPS23, LCE2C, ATAD1, C9orf78, LCE1F, NCAPH, DEFB106B, CDC42, UBE2NL, MMS19, TWF1, NDUFB2, FOXM1, SPRR1B, KANSL1,
GPHRA, HSBP1, NDUFS2, MRPL35, NFYB, RPIA, RMND1, UBA5, EXOC3, CSNK2B, TMX2, NUP214, ATP5PD, ZNF273, BTF3, SLC31A1, AARS2, GAK, TIMM50, SSX5, SPANXA2, SPIC, MED1, MCTS1, SSBP3,
PRP4K, VNN2, THAP1, EIF3M, GGTLC1, THOC7, FOSL1, EIF5AL1, ARL8B, WNK1, NKAPD1, ESCO2, COX8A, WDR73, H2BC8, NCAPD2, NDUFV1, SPRR2G, TRIP13, IMPDH2, ACTR1A, LMNA, CCDC90B, LRPPRC, MRPS16,
CDCA5, H2BC11, SMS, MED23, PTCD3, NDUFS8, LILRA6, PPP6C, ATP6V0B, LMNB1, DONSON, UGT1A7, PSMB6, UBA6, MRPL27, MAGEA2, MRPS5, ZNF486, OTOP1, NDUFC2-KCTD14, NFU1, PMVK, ZNF730, FAR2, TCEAL7,
FRG2C, TOE1, LCE2B, PAOX, MVD, KIAA1143, FCHO2, MRPL48, ARID4A, TAMM41, LIN7C, NOC3L, KAT5, DUXA, MRPL44, TMEM50B, HYOU1, GOLGA8M, GAPDH, HIGD2A, PPIP5K2, FDXR, MRPS7, MRPL20, PRDM10,
DNAJA1, TOMM20, PAK2, MRPL21, TAF1, HMGB1, PPP4R2, TRMT6, TXNRD1, SLC39A10, ARHGEF7, ZNF85, CIAO2A, SUPV3L1, ATF4, USP1, TAF12, HSF1, KIF4A, IMMT, COX15, MNAT1, LUC7L2, THAP5, ZNF705G,
NDUFAF2, NDUFA10, MPHOSPH8, RBBP7, CROCC, LRRC39, MED16, KRTAP4-7, MRPL16, POLR1G, TMEM126B, RPP40, WDR24, KTI12, HBS1L, PTDSS1, ADAT2, MRPL12, NME1-NME2, LSM14A, H4C2, COQ7, KRTAP12-4, CAPZB, CENPL,
RBM39, KIF2A, SRSF10, MCM7, IPO7, MPHOSPH6, MRPL51, YARS2, MRPL19, SART1, DDX23, MRTO4, CUL1, NOP2, STAG2, URM1, CENPO, THAP12, NDUFA8, GOLGA6B, DOLK, GATB, NDUFB5, NLE1, COPS4,
GOLT1B, FECH, CDAN1, MRPL47, ATL2, SLC3A2, TOPBP1, BPTF, MED10, RCC1L, TMEM230

Cells: KON (Cancer Cell Line)
Setup: Timecourse, 14 Days
Phenotype: cell proliferation
